# Finasteride-25 mg/kg in Corn Oil-Rat-Liver-0.25d

Organism: Rattus norvegicus
Source: Enrichr library DrugMatrix
Set type: genes differentially expressed in rat or human cells and tissues after a compound
Resource: https://ntp.niehs.nih.gov/drugmatrix/

Up-regulated or higher (331):
Cmbl, Psmb3, Cmc1, Psmc1, Insig2, Srm, Rnls, Eef1b2, Ahcy, Zfp354a, Ltap1, Isca2, Dpys, Nr1h3, Cdh1, Tmem205, Apoa5, UGT1A6, Psmd12, Chordc1, Tln2, Use1, Hadhb, Adrm1, Baat,
Map2k5, Acads, Hspe1, Psmb7, Ndufa5, Esd, Pigr, Rps20, Acta2, Cdh17, Rab5if, Psmd6, Puf60, Acadvl, Mrpl45, Mfsd2a, Selenow, Rad23b, Psma4, Cldn3, Pold4, Gck, Sod1, Eif3g, Mgmt,
Aif1, Gadd45gip1, Pgam1, Acox1, Tuba1b, Oplah, Ldha, Tfrc, Tmem147, Cltc, Cisd1, RGD1561181, Psmg1, Suclg1, Psmd3, Pabir1, Gabrr3, Cyp17a1, Aox1, Mlycd, Tm4sf4, Glyatl2, Btf3, Agpat2, Vmp1,
Rpsa, Dhdds, Atp5mc3, Adtrp, Cyp2c6, Prdx1, Apoa1, Gstm1, Rack1, Stip1, Atp6v0b, Vnn1, Nsun2, RGD1564906, Acadm, Pdia4, Cbs, Creld2, Gsta2, Cpt2, Bzw1, Ppcs, Prelid1, Tmem256, Tmem150a,
Atp5mc1, Pfdn1, Pgrmc1, Nptxr, Cela1, Dcxr, Grpel1, Sult1e1, Ssna1, Exosc4, Mrps12, Akr1c14, Hsbp1, Ephx1, Vps29, Rpl23, Plekhb1, Txn1, Tbca, Guk1, Acaa2, Sc5d, Fabp7, Pbld1, St3gal6,
Rbis, Slc6a13, Hikeshi, Lactb2, Acsl4, LOC120102456, Isoc2b, Acadl, Polg2, Snrnp25, Sigmar1, Rdh16, Apoe, Snrpel1, Lgals8, Ndufb5, Cycs, C18h18orf32, Tubb4b, Akr1a1, Stmp1, Hmgcs1, Gnpnat1, Rps19, Psma6,
Mvk, Ndufb10, Sar1b, Nubp1, Rps15, Pcbp1, Cyp3a18, Bola1, Nr1i2, Rps6, Mrps7, Dynll1, Trir, Timm17a, Msrb1, Ehhadh, Dus1l, Cyp2c22, Slc27a2, Slc34a2, Tcp1, Cyp3a23-3a1, Enpp2, Dph3, G0s2,
Tram1, Chpt1, Immt, Fbxo9, Eef2, Rps3a, Slc3a2, Rcl1, Timm10b, Ibsp, Gnmt, Mpst, Mal2, Kcna2, Slc25a20, C1h11orf58, Tsku, Psmb2, Gstt3, Psma2, Kdelr2, Sephs2, Msmo1, Cacybp, Rpl32,
Gjb1, Crot, Psmc2, Psmd13, Uox, Usp5, Sec11a, Mst1, Lcat, Tat, Rps8, Psma5, Timm8a1, Itpa, RT1-Da, Nr0b2, Acsl1, Cidea, Lrpprc, Slc25a33, Cox5a, Alas1, Degs1, Pttg1ip, Akr7a3,
Rpl18, Psme4, Psmc4, Idi1, Gls2, Ftcd, Hadh, RGD1565157, Timm13, Ldhal1, Hacd2, Polr2i, Rpl6, Trappc5, Micos10, Mrps35, Acaa1b, Ppp3cb, Fcna, Chchd3, Urah, Cyb5a, Tmem223, Pcp4l1, Manf,
Crat, Hmgcr, Mrpl17, Txndc15, Decr1, Cct2, Psph, Pacc1, Eif2s1, Bud31, Abhd14b, Sult2a1, Hspb8, Farsb, Eif3h, Vdac3, Snw1, Nudt7, Atp5po, Rps11, Gabarap, Retsat, Mrps24, Snx3, Tmem126a,
Ubqln1, Uqcrh, Sult1b1, Ciao2a, Pxmp4, Mrpl18, Dgat2, Tpt1, Kdelr1, Ubxn6, Tmem97, Hsd17b10, Prdx2, Hsd3b7, Ak2, Ece1, Mrpl41, F5, Ppa1, Pck1, Atp5pb, Cideb, Rpl10a, Hprt1, Me1,
Psmc5, Cd63, Aig1, Cox7a2l, Pdcd2, Babam2, Orm1, Tmem14c, Tprg1l, Nsa2, Mvd, Bcap31, Hspa8, Creg1, Aldh3a2, Gda, Fbp1, Ran, Gclc, Psma1, Rps10, Mcrip2, Nedd8, Eif2s2, Nit1,
Psmd4, Ebpl, Bcas2, Copb2, Acsm2, Csde1

Down-regulated or lower (269):
Aadac, Aadat, Abca8a, Abcb11, Abcc6, Acad8, Acly, Acox2, Adh1c, Adora3, Agxt2, Akap4, Akr1d1, Alad, Alb, Aldh6a1, Amfr, Ammecr1l, Anapc5, Ang, Ankrd13c, Ankrd46, Apcs, Apoa2, Apoc1,
Araf, Arap1, Arhgef19, Asgr1, Atp5f1a, Atp6ap2, Avpr1a, Azgp1, Banf1, Bckdhb, Bkgd, Bnip3l, Bri3, Bsg, C13h1orf115, C1qa, C1s, C2, C3, C4bpa, C4bpb, Ca3, Calm2, Carhsp1, Cavin3,
Ccl6, Cd302, Cdc50a, Cdo1, Cdv3l1, Cebpa, Cfi, Clpx, Cox19, Cp, Cpb2, Crem, Crym, Csad, Csrp1, Cth, Ctsf, Ctsh, Cxxc5, Cyp1a2, Cyp2c11, Cyp2e1, Cyp2f4, Cyp7a1, Dab2ip,
Ddc, Depp1, Dhtkd1, Dio1, Dmgdh, Dnase1l3, Dnpep, Dpyd, Dram2, Dusp2, Echdc1, Echdc2, Echs1, Egfr, Ei24, Emc3, Enpep, Erp29, Ethe1, F10, Fabp1, Fads1, Fads2, Fahd2a, Fasn,
Fbxw5, Fetub, Fgb, Fmo1, Fmo3, Fndc3a, Fth1, G6pc1, Galnt11, Gamt, Gbe1, Gc, Gcgr, Gckr, Gdf15, Glod5, Glul, Grn, Gsta3, H1f0, Haao, Hacl1, Hao2, Helz2, Hmga2,
Hmgn1, Hnrnpk, Hnrnpm, Hpn, Hrg, Hsd17b2, Hsd17b6, HSD3B, Ier2, Itih3, Khk, Klkb1, Kmt2b, Kynu, Lamp1, Lhfpl3, Lhpp, Lias, Lipc, LOC120101643, LOC679725, Lrp1, Ltbp4, Maob, Mat1a,
Mgat4b, Mif, Mpc1, Mtarc2, Ndufa10l1, Nipsnap1, Nipsnap3a, Nlgn2, Nme2, Nnt, Nr1h4, Nr3c1, Nrep, Nsdhl, Nudt4, Oas1k, Osgin1, Otc, P4hb, Pah, Papolb, Pdia3, Pdk1, Pecr, Pemt,
Pfkfb1, Pklr, Plg, Pmvk, Pnpla2, Popdc2, Ppp4r3a, Prdx4, Prkd3, Proc, Prodh2, Prph, Psmb9, Psme1, Psme2, Ptgr1, Pts, Pxmp2, Pyroxd2, Rarres2, Rdh7, Rida, Rmnd5a, Rnase4, Rnf128,
Rnf19a, Rpl10, Rpl12, Rpl39, Scp2, Sdc2, Sdhb, Selenof, Selenop, Serpina10, Serpina11, Serpina3c, Serpina3m, Serpina3n, Serpind1, Serping1, Sert1, Slc10a1, Slc19a2, Slc25a25, Slc25a30, Slc2a5, Slc37a4, Slco2b1, Smad5,
Smim14, Smpd1, Snx5, Sparc, Spp2, Srd5a1, Stac3, Stap2, Stat2, Stat3, Stmn1, Stt3b, Sult1a1, SULT1C1, Swi5, Tacr1, Tagln2, Thada, Tle5, Tmbim6, Tmed7, Tmem176a, Tnfrsf9, Trim5, Tsen34,
Tst, Txnip, Tyrobp, Ugp2, Ugt2b15, Upb1, Uqcrc2, Usp18, Vegfa, Vkorc1, Vps51, Vtn, Wbp1l, Wfdc2, Xpo7, Yipf1, Zeb1, Zfand6, Zfp36l1
